Gene set: OXGR1 knockdown 96h HCC515
Species: Homo sapiens
Database: Enrichr library L1000 Kinase and GPCR Perturbations
Set type: genes differentially expressed after knockdown, knockout, mutation or overexpression of the named gene
Resource: https://clue.io/

Up-regulated or higher (300):
ABCB11, ABCB6, ACO2, ADAMTS6, ADAMTSL2, ADAT1, ADGRV1, AGBL3, AMELX, ANO10, AOC2, APBA2, APBA3, APBB3, AQP5, ATP1B4, BAG4, BAHD1, BMP15, BNIP2, BPESC1, BTK, BZW2, C1orf115, CACNA1B,
CACNA1S, CARTPT, CASP9, CCDC121, CCDC177, CCDC28A, CCDC70, CCR7, CD247, CDC16, CELSR3, CEP164, CEP41, CEP43, CEP72, CFAP44, CHD9, CIRSR, CKAP4, CNN1, CNOT4, COL11A2, COL4A1, COLEC10, COPG1,
CPLX2, CSTA, CTNNB1, CTSD, CWH43, CXCR1, DBP, DCLK1, DCTN2, DDI2, DIAPH3, DMWD, DNASE2B, DRC3, DROSHA, DTWD1, DYSF, EFHC2, EN1, ENTPD2, ERCC1, ERI3, ESD, ESRRA, ETAA1,
EXOC6B, EXOSC1, FAM13C, FANCA, FASTKD2, FBXO4, FCGR1A, FECH, FGFR4, FOXE1, FRAS1, GCM2, GJB5, GLP1R, GMEB2, GNAT3, GNGT1, GOLGA1, GOSR2, GPR176, GPR88, GSK3A, GUCA1A, GUCY2F, H2BC21,
H3C11, H4C11, HCG4B, HEATR1, HNRNPA3P1, HNRNPL, HRH4, HTR4, HUS1, IFNA4, IFNA8, IFT57, IKZF2, IL12RB1, IL2, INE1, INHBC, IQSEC3, ITFG1, ITGA2, KCNJ13, KIAA0087, KLHL22, KLHL36, KLHL7,
KNL1, KRT36, KRTAP5-8, KRTAP9-9, KSR1, LAMB4, LHX3, LOC100131298, LOC100505960, LOC100507619, LOC79015, MAK, MANBA, MAP4K3, MAP6D1, MC3R, MCF2L2, MCHR1, MECR, MFAP3, MFAP3L, MFSD11, MGC13053, MGC4859, MMP16,
MORC1, MOS, MRPS10, MRPS2, MS4A2, MSH4, MUSK, MYF5, MYOZ2, N4BP1, NAG18, NAGA, NDRG2, NDUFS1, NEUROG1, NPY6RP, NR2E1, NRGN, ODAM, OPRM1, OPTN, OR2B6, OR2J2, OR2W1, OR3A1,
OR3A2, OR6A2, OR7E87P, PAGE4, PAK5, PARVB, PCDH11X, PCDHB17P, PCDHGB6, PCSK6, PDCD11, PDPR, PEX12, PF4V1, PFKFB1, PHTF1, PMS2P1, PMS2P2, PMS2P3, PNLIPRP2, POLR2J, POLR3G, PPIEL, PPM1H, PRDM11,
PRO2012, PSMA2, PTCD1, PTENP1, PTPN13, PTPRB, QTRT2, RAB9BP1, RAP2B, RARS2, RASGRP2, RASGRP3, RBM19, RBM26, RBM28, RFC1, RFPL1S, RHEB, RIC3, RINT1, RPS5, RRP12, RTF1, RUVBL1, SASH3,
SCAI, SCFD1, SCN3B, SEMA6C, SEMG1, SH2D3C, SLC20A2, SLC39A9, SLC4A1, SLC4A10, SLC6A11, SLC9A7, SMYD2, SNCAIP, SP2, SREBF2, SSTR2, SSX7, STAU1, STEAP1, STT3A, STXBP5L, SYCE1L, SYN2, TAAR2,
TALDO1, TAS2R13, TAS2R3, TBCCD1, TBR1, TEKT2, THAP9, THTPA, TIE1, TIMM23, TLL1, TM9SF3, TMEM120B, TMEM127, TMEM248, TRPC5, TRPM1, TRPM8, TSPAN2, TTC3, TTI2, TTTY2, TUB, TULP1, TXNL4B,
UTP14C, VDAC1, VHL, VPS50, VPS8, WDR76, YBX3, ZBTB18, ZBTB48, ZCCHC4, ZFAND3, ZMYND10, ZNF132, ZNF157, ZNF211, ZNF446, ZNF45, ZNF480, ZNF674, ZNF695, ZNF767P, ZNF778, ZNHIT6, ZSCAN5A, ZSWIM1

Down-regulated or lower (300):
ANGPTL8, FOXN1, CIITA, SCAMP1, KRTAP5-9, DNAH2, PLEK2, CALML3, PCYT1A, ZIC4, NPAS1, NTM, ADCYAP1, TBCD, SSPN, CEBPE, CCNP, ABR, SAMHD1, ATXN8OS, SLC4A8, PLG, TPI1, DERL1, BAZ2A,
MS4A5, PBOV1, DENND6B, SOX21, NOL9, H3C1, GEMIN7, ELOA, AP3B1, TM9SF1, UQCRC1, SMG7-AS1, MTRF1L, IL12A, GRK4, MBNL3, ADAMTS8, NCAPG2, GUCA1B, ATRNL1, CASR, CDKN2C, FNBP1L, C19orf73, FOXL1,
COL19A1, HAND2-AS1, MAK16, MAP3K10, PIK3CG, C1QTNF1, PCDHA2, EDA2R, CYP4A22, RNF8, EFNB3, NPFFR1, ZNF408, DISC1, EYA3, SLC35C1, NIPAL3, FSHR, ARIH2, ADAM11, LGALS4, ATXN2L, CDH10, CHD5, PCDHB1,
ZCWPW1, LPAL2, NAIP, CD72, TES, NCOA2, ST6GALNAC2, CHRNA4, H2BC15, TNP1, H3C3, GPR17, FOXO4, MICU1, PSME4, FZD9, PEX5L, PROX1, HAUS2, HTR1B, EXOSC4, PSG11, H3C8, MC5R, MATCAP2,
TTBK2, ABCB7, MTOR, UBE2L3, TSSC4, CHRNE, DESI2, WDR3, RCC1, TUBB7P, PLEKHM1, ZNF609, IRGC, COX7A2L, KIF1C, CYTH2, PURG, MMP15, CLASP2, EPB41L4A, RASSF8, GAPVD1, TINAGL1, ACVR1B, ZNF276,
POU3F1, RNF17, CKS2, TFDP2, RERE, ANKS1A, CAND2, GML, CDKL5, RIMBP2, ELL2, PCID2, PYGM, KIAA0040, FSTL4, RFX5, ZFX, DENR, FRMD4A, ANKFY1, MAGEC2, NECTIN1, KCNJ1, SCN5A, AFDN,
CERS6, PRDM10, RAD9A, BRAP, NSF, BRPF1, AKAP13, THRAP3, BTC, UMOD, REC8, COPS7A, GPX5, CDC50B, METTL16, CSNK1G1, MNAT1, PURA, LOC728855, NUDT7, APBB1IP, CRYBA2, MYO7B, ZNF362, MLLT11,
RASA2, ZNF440, SPP2, PKD1, PTCH2, RBMXL2, IL17RC, KIR2DL1, MUC2, PDE3B, SLC18A3, SPAST, SCIN, H4C1, TAPT1, MLXIP, TUBG1, HECTD4, USP11, HADHA, TRIM15, TNFAIP1, SZRD1, CLDN14, VPS54,
SRSF11, SPIN1, NHLH2, CARHSP1, PPIL6, SLC9A3, FBXL2, ST6GALNAC5, C3orf36, RGP1, PHF3, MAPKAPK3, IL10RB, LHX5, YBX2, MICB, CARF, CLOCK, ZSCAN26, SH3BP1, DELEC1, TRBC2, CHGA, PPM1G, WWC1,
HPCA, NSUN6, PRR14, PCDHGA11, ADRA1D, C9, LOC100505870, ASMTL-AS1, ALX3, SHOX, H2AZ1, PDSS2, IZUMO4, GPR107, KCNAB3, DVL1, VENTXP1, AP4E1, MSC, ATOSB, PLEKHH3, OXCT2, TACR1, SRRT, PDE7B,
ZXDB, LUZP4, PSMD9, HCFC1, NUP88, PLEKHA5, PRRG2, SIGLEC8, TNFRSF10D, PRLH, NAA60, HNRNPUL2, PPP1R2C, TSSK1B, RBP3, ALG8, TCERG1, CFDP1, ZFTRAF1, NRSN2, SSH1, NOC4L, APOE, RAD17, VDAC3,
RAB40AL, MBNL2, P2RY4, FGF18, H2AP, TARDBP, TRIM3, POP1, HACD3, MED4, STYXL1, VAMP3, UBE2I, KRT33A, TNPO1, CRP, PIGP, SCAF11, LINC01565, CCNB1, PNPO, KLF12, ASCL1, NCKAP1L, S1PR5
